Gene set: flumethasone-pivalate
Species: Homo sapiens
Database: Harmonizome dataset LINCS L1000 CMAP Chemical Perturbation Consensus Signatures
Set type: small molecule perturbation
Association: gene-small molecule associations by differential expression of gene following small molecule perturbation
Measurement: gene expression by L1000 assay

Increased expression (253):
WSB1, ELMO3, MRPL4, LHPP, SH2D2A, MXD3, RPS6KA1, ARMCX4, MAPK8IP3, SDK2, RALGDS, ARID5A, SHBG, ASS1, CNPY4, POU3F2, CHODL, HMHB1, CLSTN3, VASH1, MMP15, CDR2L, ADGRB2, CERT1, SPI1,
COL4A3, CDK10, ELAVL3, SH2B2, CLDN5, KIAA0040, MICAL1, TAFAZZIN, GSTM4, MT1E, ABCA7, SLC8A2, GUCA1A, SASH3, SPEG, KIF3B, E2F4, FRMPD4, PLA2G4C, OTUB1, NDP, CLCN2, NRXN3, LTK, AGER,
SCN2B, HGS, CALHM2, NCOA3, AGRN, MAP3K6, FKBP9, CCND1, PRSS53, UCP2, DNM1, MYF5, DDX49, TMEM131L, NDRG4, MAP1S, SLC2A6, RAB40B, MAP4K2, TBCB, LEFTY1, BICD1, CACNA1D, RAB31, ABCA3,
TRIM9, RHOBTB3, KLF13, RYBP, CUL5, FADS3, DCAF13, RHOB, COQ8B, VWA1, KRT20, UNC13A, ACHE, MAN2B1, PPFIBP1, AP1G2, C1orf159, PFKFB4, MAB21L1, SGTA, SEC31B, PRSS12, TRIM31, SOWAHC, PITPNM1,
CBLC, ACTR1B, MMP11, TCF7, DENND3, DMWD, PKNOX2, CCL2, ZMIZ1, SHFL, ARHGEF1, PRKG1, BAHCC1, FBXL15, SRSF6, HIVEP2, RASSF1, IGSF6, RGS4, KCNK7, PARD6A, E2F1, MTCL2, MVP, NRBP1,
KIFC1, MAST2, GPR20, FAM193B, SLC9A5, ACADS, TCP10L, DCAF16, VASP, MEGF6, GRAMD4, UNC119, AKAP1, CYLC2, LDLRAD4, APMAP, PIGQ, BBX, PDLIM3, NXPE4, EMP2, CCHCR1, STUB1, CACNA2D2, SREK1IP1,
LZTR1, CNTNAP2, ARHGAP33, INE1, CA7, ARAP1, DNAH2, RAP1GAP2, BRMS1, HTR5A, RNF2, FPGS, LTBP4, RHOT2, SSX2IP, LGALS4, ADGRE2, CEACAM21, NPDC1, SLC8B1, ASIC1, ZNF573, RNASET2, ABCB9, GPR157,
SIRT2, INTS1, KDM4B, CHD4, MRAP, RAB14, RPH3A, FOXK2, SCGB1D1, ARFGAP3, DENND2A, COLQ, CCL24, ADAP1, ATP2B3, EFNB1, STMN2, EPB41L2, MAP7D3, ZNF205, MT1G, ENO2, LOXL1, MT1H, IGSF9B,
SUN1, CCDC88A, SAMD14, EDN1, OXSR1, ADCYAP1, GPA33, MYH7B, SYP, FCHO1, CAND2, CD72, CCIN, TAF1, KATNIP, OCEL1, BCAS1, GOLGA2P5, TMEM120B, AQP8, CELF3, VAMP1, SLC10A3, MYBPH, CYP4B1,
TESK1, POLH, MEGF8, CDK6, IL3RA, TBC1D10B, IFT22, UBQLN4, F2RL2, PLA2G1B, AAK1, CNTNAP1, CHGA, FOLR3, ICOSLG, BAZ2A, KCTD2, HCRTR2, CTDP1, DLGAP4, CFDP1, CIC, CENPF, CCZ1B, ADGRB3,
HECTD3, TNK2, GDPD5

Decreased expression (247):
MTNR1A, DCTD, RIT1, ALX1, HSPA1L, HSPA1A, HAX1, ZNF208, METTL9, RAP1B, PRUNE1, HDDC2, PPBP, BCL7B, EPHX3, RBM23, RDH8, FKBP11, COCH, CDK17, RPSA, ZNF7, MTO1, GATA1, XPOT,
CNPY2, AMBN, CD8B, NIT2, PRCP, PMEL, CACYBP, PRKG2, ATP6V0A2, ZNF134, ST7, ID4, ULBP1, APTX, NOTCH2, DOLPP1, SLC7A11, GP1BA, MLANA, SLC35B1, DDIT4, RGS20, SP2, TMEM258, TMEM156,
GYG2, SETDB1, STAMBP, KLRD1, IL4, CCT2, BCL2L13, BEX3, KLHL12, RXRA, UPF3B, SPG21, MDFIC, HTATIP2, ALKBH1, C2orf42, PRDM13, CDC73, C5orf22, FAM124B, PF4, RNF114, TFG, KRCC1, KIF2A,
JAK2, NFKBIE, ADGRG6, SEC23B, BET1, GNPDA1, BLTP3B, STYXL1, NPY1R, COPZ1, ITGA2B, CALCB, ZNF711, PPID, TMEM33, TMX2, ASCC1, MIA, ICE2, SLC38A6, GUF1, RASAL2, SRF, SPART, CCT4,
BTRC, LXN, ZNF189, CD8A, TAL1, SLC3A2, GTF3C3, VEGFC, PEX19, TYR, XBP1, PIAS3, DGUOK, BMAL1, TTC4, POMZP3, MIEF1, KLF1, ZNF516, TSC22D3, EIF2S2, ADGRG2, ARL4A, SLC30A9, ZNF814,
SUSD5, NUDT13, PEX7, ZNF419, ZNF391, MAD2L1BP, HBE1, DONSON, MACROH2A2, MYO10, FCER1A, HMG20A, TCF12, ADI1, PRDM1, ZNF184, MBD5, GFOD3P, THAP9-AS1, TTC17, IBTK, E2F6, ZNF140, ZBTB5, ANKRD40,
CADM3-AS1, CD2, SLCO5A1, ZNF532, BACH1, DUS4L, INPP1, HBZ, SCEL, CDC16, RNF111, VPS37C, POLR3C, FBXL4, BARX1, CCDC59, DUSP14, CASP4, TRIP11, MCM9, DNAJA1, THBS4, MERTK, EVC, DNAJB12,
GJC1, ZBTB25, CREBBP, ZNF141, CD36, GFRA3, PARD6B, ISG20, INTS14, UCHL1, IFNG, RPL37A, LSM2, ZNF638, MPIG6B, HADHA, HSPH1, PPWD1, TRAK2, GEMIN7, WAPL, SHMT2, TRIM33, SH2B3, ALOX12,
LOXL3, RAB30, TMEM39A, KCMF1, MALT1, PANK2, TATDN2, IL12RB2, STX17, IL5RA, SLC37A1, ZFAND1, HOXA1, ZNF215, ERMP1, ZNF143, UBB, FOXJ2, RCC1L, HLA-DMA, PRDX6, E2F5, SCN3A, FECH, PPIE,
SNX16, B3GNT4, NPY5R, ZNF274, AVPI1, HBBP1, KLK12, AURKC, POLR3K, ZKSCAN5, CHST11, SUMO3, DESI1, KHNYN, INSL4, NR4A3, SEC61B, IL2, SMC4, IDE, ATP2C1, STAG1
